Valdecoxib_NCI-H596
Homo sapiens, Harmonizome dataset Tahoe Therapeutics Tahoe 100M Perturbation Atlas

Valdecoxib perturbation in NCI-H596 cell line (Tahoe Therapeutics)

Set type: drug perturbation
Association: gene-drug perturbation associations by differential expression of gene following drug perturbation
Measurement: gene expression by RNA-seq

Increased expression (46):
PTMA, HSP90B1, VIM, IFIH1, TMSB10, PABPC1, HSP90AB1, UBA6, RPS6, PKM, HSP90AA1, RTN4, EIF1, KANSL1, NAP1L1, PDIA3, ANXA2, POTEF, LCORL, DST, STC1, GPRC5A, SEPTIN2, SERPINE1, ERRFI1,
HNRNPU, FNDC3B, LRBA, PCBP2, CD44, ENO1, ROBO1, RIGI, DSCAM, TPT1, ELL2, HSPA5, PRELID2, GBE1, ABL2, APP, ZC3HAV1, ASPH, SLC2A13, OGA, BBX

Decreased expression (46):
FN1 PDE4D IMMP2L PARD3 IGFBP5 GPC6 AGAP1 SEMA3A PDE10A PDLIM5 PSD3 EGFR HERC4 PTPRM PALM2AKAP2 PITPNC1 NPAS2 PLCB1 MYO1E RORA PDE3A FNDC3A AOPEP KMT2C THSD4
ATXN1 ITGB1 SRGAP1 CDH13 NKD1 SAMD4A VCL NFAT5 PGK1 GRB10 PRRC2C NDRG1 EFNA5 SBF2 CD55 TCF12 GAPDH SMYD3 LDHA TAX1BP1 IGFBP3
